# AZD1390_Hs 766T

Organism: Homo sapiens
Source: Harmonizome dataset Tahoe Therapeutics Tahoe 100M Perturbation Atlas
Set type: drug perturbation
Association: gene-drug perturbation associations by differential expression of gene following drug perturbation
Measurement: gene expression by RNA-seq

AZD1390 perturbation in Hs 766T cell line (Tahoe Therapeutics)

Increased expression (100):
FLNB, CD44, CD55, LMO7, AHNAK, DOCK5, ASPH, APLP2, ENO1, UBC, MYOF, MACF1, MYH9, ITGA6, PALM2AKAP2, ITGA2, NFATC2, CEMIP, FOXO1, PLEC, PDE4D, ZC3HAV1, HSP90AB1, ABL2, GPRC5A,
LAMC1, NDRG1, FNDC3B, CTNND1, MTSS1, MBNL1, HSP90B1, EMP1, PTK2, RASAL2, NEK7, MAP4K4, GRB10, TPM3, MCL1, RIN2, MSN, MYO10, OSMR, NAMPT, RIGI, EEF2, DST, MBNL2, ESYT2,
FLNA, FOXP1, JMJD1C, CALU, PRELID2, TGM2, GNB1, IFIT2, FN1, GBE1, LNPEP, DPYD, ANKRD28, CRIM1, ANO6, SERINC3, ANXA2, ASAP1, NRG1, PICALM, MKI67, CTNNA1, RERE, TOP2A, ACTN4,
NFAT5, PODXL, ATXN1, PCBP2, SIK3, EXT1, CMIP, LDHA, CLIC4, AMOTL1, SLTM, POTEF, MAML2, BCAR3, EFNA5, PPFIBP1, PGK1, IQGAP1, SRRM2, SMYD3, KMT2E, CUL4B, KLF5, DIAPH1, ZNFX1

Decreased expression (100):
TIMP3, RPL11, TPT1, IGF2, HLA-B, MT2A, IFITM3, FTL, RPS8, MEF2A, IFITM1, RPL37A, RPL35A, RPLP1, RPS6, S100A10, RPS3, RPL37, GNAS, EFHD2, SH3BGRL3, RPL36, SQLE, RPS21, RPS19,
RPS12, HMGA1, FTH1, RPS24, RPL31, CSTB, MT1X, RPS27, TAF1D, RPL9, GBP2, RPL35, S100A2, RPLP2, RPL26, B2M, RPS23, THBD, RPL34, NACA, PSMA7, RPL30, ZFP36L1, N4BP2L2, RAI14,
RRBP1, ABI3BP, EIF5B, EIF1, RPL13A, NFE2L2, MARCKS, RPL28, RPS25, ZCCHC7, MDK, LY6E, PPDPF, RPL32, RPL12, ISG15, RPL27A, RPL27, RAB6A, MEGF6, COX4I1, TOMM20, RPL5, ADRB2, LAMA5,
SYN3, H1-0, TMBIM1, LRP1B, LGALS1, HLA-A, ARFGAP3, RPL36A, GUK1, CNRIP1, RPS11, HIBADH, CLU, WSB1, S100A9, RPS16, CPEB4, SESTD1, S100A4, PFN1, RPS6KA5, TMEM65, UQCRB, SLMAP, ENO2
